Gene set: BRD-A36275421_2-[(chloroacetyl)(3-chloro-4-methoxyphenyl)amino]-N-(2-phenylethyl)-2-thien-2-ylacetamide_A375_6.0_h_10.0_um
Species: Homo sapiens
Database: Harmonizome dataset LINCS L1000 CMAP Signatures of Differentially Expressed Genes for Small Molecules
Set type: small molecule perturbation
Association: gene-small molecule associations by differential expression of gene following small molecule perturbation
Measurement: gene expression by L1000 assay

Increased expression (132):
- EIF1 (eukaryotic translation initiation factor 1)
- XIST (X inactive specific transcript)
- FMOD (fibromodulin)
- MEIS1 (Meis homeobox 1)
- HMOX1 (heme oxygenase 1)
- TFF3 (trefoil factor 3)
- CXCL2 (C-X-C motif chemokine ligand 2)
- HSPA2 (heat shock protein family A (Hsp70) member 2)
- EGR1 (early growth response 1)
- TOX (thymocyte selection associated high mobility group box)
- CLGN (calmegin)
- HSPB8 (heat shock protein family B (small) member 8)
- MEG3 (maternally expressed 3)
- GADD45B (growth arrest and DNA damage inducible beta)
- JUNB (JunB proto-oncogene, AP-1 transcription factor subunit)
- DNAJB1 (DnaJ heat shock protein family (Hsp40) member B1)
- CHI3L1 (chitinase 3 like 1)
- HSPA6 (heat shock protein family A (Hsp70) member 6)
- ASNS (asparagine synthetase (glutamine-hydrolyzing))
- DNAJC12 (DnaJ heat shock protein family (Hsp40) member C12)
- MUC2 (mucin 2, oligomeric mucus/gel-forming)
- NUPR1 (nuclear protein 1, transcriptional regulator)
- KLF4 (KLF transcription factor 4)
- GADD45A (growth arrest and DNA damage inducible alpha)
- KTN1 (kinectin 1)
- BAG3 (BAG cochaperone 3)
- COL6A2 (collagen type VI alpha 2 chain)
- CLDN7 (claudin 7)
- PMAIP1 (phorbol-12-myristate-13-acetate-induced protein 1)
- MYLIP (myosin regulatory light chain interacting protein)
- MT1M (metallothionein 1M)
- BTG2 (BTG anti-proliferation factor 2)
- ADM (adrenomedullin)
- KRT8 (keratin 8)
- ADIRF (adipogenesis regulatory factor)
- MMP3 (matrix metallopeptidase 3)
- SFN (stratifin)
- FTH1 (ferritin heavy chain 1)
- DDIT3 (DNA damage inducible transcript 3)
- SEL1L3 (SEL1L family member 3)
- RGS16 (regulator of G protein signaling 16)
- IER5 (immediate early response 5)
- CLIC5 (CLIC family member 5)
- GCH1 (GTP cyclohydrolase 1)
- INSIG1 (insulin induced gene 1)
- KLF2 (KLF transcription factor 2)
- MATN2 (matrilin 2)
- MMP10 (matrix metallopeptidase 10)
- MUC5B (mucin 5B, oligomeric mucus/gel-forming)
- CSRP1 (cysteine and glycine rich protein 1)
- PPP1R15A (protein phosphatase 1 regulatory subunit 15A)
- SSPN (sarcospan)
- TEK (TEK receptor tyrosine kinase)
- KCNJ2 (potassium inwardly rectifying channel subfamily J member 2)
- GFOD1 (Gfo/Idh/MocA-like oxidoreductase domain containing 1)
- HSPH1 (heat shock protein family H (Hsp110) member 1)
- LDLR (low density lipoprotein receptor)
- KRT23 (keratin 23)
- FAM107A (family with sequence similarity 107 member A)
- CYP26B1 (cytochrome P450 family 26 subfamily B member 1)
- RTN1 (reticulon 1)
- FOSB (FosB proto-oncogene, AP-1 transcription factor subunit)
- HLA-DQA1 (major histocompatibility complex, class II, DQ alpha 1)
- PTPRC (protein tyrosine phosphatase receptor type C)
- CHAC1 (ChaC glutathione specific gamma-glutamylcyclotransferase 1)
- SULF1 (sulfatase 1)
- JUND (JunD proto-oncogene, AP-1 transcription factor subunit)
- DOK5 (docking protein 5)
- DDAH1 (dimethylarginine dimethylaminohydrolase 1)
- CD69 (CD69 molecule)
- GJA1 (gap junction protein alpha 1)
- 1060P11.3
- SERPINB2 (serpin family B member 2)
- PLD3 (phospholipase D family member 3)
- ETS2 (ETS proto-oncogene 2, transcription factor)
- MUC16 (mucin 16, cell surface associated)
- TNNT1 (troponin T1, slow skeletal type)
- SNAI2 (snail family transcriptional repressor 2)
- JUN (Jun proto-oncogene, AP-1 transcription factor subunit)
- MMP1 (matrix metallopeptidase 1)
- KRT19 (keratin 19)
- PAPSS2 (3'-phosphoadenosine 5'-phosphosulfate synthase 2)
- ITM2A (integral membrane protein 2A)
- KLK10 (kallikrein related peptidase 10)
- PCDH17 (protocadherin 17)
- ZFP36 (ZFP36 zinc finger CCCH-type)
- CDC50B (cell division cycle 50 P4-ATPase accessory subunit B)
- FOS (Fos proto-oncogene, AP-1 transcription factor subunit)
- PEG3 (paternally expressed 3)
- DUSP1 (dual specificity phosphatase 1)
- CCN1 (cellular communication network factor 1)
- ARC (activity regulated cytoskeleton associated protein)
- EIF5A (eukaryotic translation initiation factor 5A)
- EZR (ezrin)
- CDC42BPA (CDC42 binding protein kinase alpha)
- DUSP5 (dual specificity phosphatase 5)
- ALDH3A2 (aldehyde dehydrogenase 3 family member A2)
- CCL4 (C-C motif chemokine ligand 4)
- SIK1 (salt inducible kinase 1)
- CD55 (CD55 molecule (Cromer blood group))
- SPON1 (spondin 1)
- PDGFRA (platelet derived growth factor receptor alpha)
- EPAS1 (endothelial PAS domain protein 1)
- CYP3A5 (cytochrome P450 family 3 subfamily A member 5)
- PADI2 (peptidyl arginine deiminase 2)
- MEF2C (myocyte enhancer factor 2C)
- HEPH (hephaestin)
- GBP1 (guanylate binding protein 1)
- CXCL8 (C-X-C motif chemokine ligand 8)
- PDE4DIP (phosphodiesterase 4D interacting protein)
- IFI27 (interferon alpha inducible protein 27)
- PLPP3 (phospholipid phosphatase 3)
- GLUL (glutamate-ammonia ligase)
- ID4 (inhibitor of DNA binding 4)
- FXYD6 (FXYD domain containing ion transport regulator 6)
- TPBG (trophoblast glycoprotein)
- SOCS2 (suppressor of cytokine signaling 2)
- ATF3 (activating transcription factor 3)
- NR4A1 (nuclear receptor subfamily 4 group A member 1)
- F3 (coagulation factor III, tissue factor)
- RGCC (regulator of cell cycle)
- ACKR3 (atypical chemokine receptor 3)
- HSPA1A (heat shock protein family A (Hsp70) member 1A)
- CLU (clusterin)
- GPRASP1 (G protein-coupled receptor associated sorting protein 1)
- PTN (pleiotrophin)
- BHLHE41 (basic helix-loop-helix family member e41)
- BTG3 (BTG anti-proliferation factor 3)
- DDIT4 (DNA damage inducible transcript 4)
- NDRG1 (N-myc downstream regulated 1)
- ASS1 (argininosuccinate synthase 1)
- ABCG2 (ATP binding cassette subfamily G member 2 (JR blood group))

Decreased expression (94):
- ACSL1 (acyl-CoA synthetase long chain family member 1)
- AMD1 (adenosylmethionine decarboxylase 1)
- APMAP (adipocyte plasma membrane associated protein)
- ARF4 (ARF GTPase 4)
- AURKA (aurora kinase A)
- B3GNT1
- CCNA2 (cyclin A2)
- CD24 (CD24 molecule)
- CD59 (CD59 molecule (CD59 blood group))
- CD74 (CD74 molecule)
- CDK4 (cyclin dependent kinase 4)
- CEMIP2 (cell migration inducing hyaluronidase 2)
- CLCN3 (Cl-/H+ antiporter 3)
- CMTM6 (CKLF like MARVEL transmembrane domain containing 6)
- COL4A1 (collagen type IV alpha 1 chain)
- CPB1 (carboxypeptidase B1)
- CST3 (cystatin C)
- CTSB (cathepsin B)
- CTSH (cathepsin H)
- CXCL14 (C-X-C motif chemokine ligand 14)
- CYTL1 (cytokine like 1)
- DAG1 (dystroglycan 1)
- DKK1 (dickkopf Wnt signaling pathway inhibitor 1)
- DUSP4 (dual specificity phosphatase 4)
- EIF3B (eukaryotic translation initiation factor 3 subunit B)
- ELP1 (elongator acetyltransferase complex subunit 1)
- ERBB3 (erb-b2 receptor tyrosine kinase 3)
- ERLIN2 (ER lipid raft associated 2)
- FASTKD5 (FASTK mitochondrial RNA regulator 5)
- FLRT3 (fibronectin leucine rich transmembrane protein 3)
- FN1 (fibronectin 1)
- FUCA1 (alpha-L-fucosidase 1)
- FZD7 (frizzled class receptor 7)
- G3BP2 (G3BP stress granule assembly factor 2)
- GINS1 (GINS complex subunit 1)
- GPX1 (glutathione peroxidase 1)
- HLA-DPA1 (major histocompatibility complex, class II, DP alpha 1)
- HLA-DPB1 (major histocompatibility complex, class II, DP beta 1)
- HLA-DRA (major histocompatibility complex, class II, DR alpha)
- HLA-DRB1 (major histocompatibility complex, class II, DR beta 1)
- JADE2 (jade family PHD finger 2)
- KDELR2 (KDEL endoplasmic reticulum protein retention receptor 2)
- LAMC1 (laminin subunit gamma 1)
- LBR (lamin B receptor)
- LEF1 (lymphoid enhancer binding factor 1)
- LGALS1 (galectin 1)
- LRRC41 (leucine rich repeat containing 41)
- LYN (LYN proto-oncogene, Src family tyrosine kinase)
- LYZ (lysozyme)
- MACF1 (microtubule actin crosslinking factor 1)
- MAGED1 (MAGE family member D1)
- MARCKSL1 (MARCKS like 1)
- MLEC (malectin)
- NME4 (NME/NM23 nucleoside diphosphate kinase 4)
- NNMT (nicotinamide N-methyltransferase)
- NPC2 (NPC intracellular cholesterol transporter 2)
- NPY (neuropeptide Y)
- NREP (neuronal regeneration related protein)
- PCNA (proliferating cell nuclear antigen)
- PLK1 (polo like kinase 1)
- PON2 (paraoxonase 2)
- PPAT (phosphoribosyl pyrophosphate amidotransferase)
- RAD23B (RAD23 nucleotide excision repair protein B)
- RCHY1 (ring finger and CHY zinc finger domain containing 1)
- RHOA (ras homolog family member A)
- RRP1B (ribosomal RNA processing 1B)
- SELENOT (selenoprotein T)
- SLC39A6 (solute carrier family 39 member 6)
- SPARC (secreted protein acidic and cysteine rich)
- SPTBN1 (spectrin beta, non-erythrocytic 1)
- SRP72 (signal recognition particle 72)
- SRPX (sushi repeat containing protein X-linked)
- SUV39H1 (SUV39H1 histone lysine methyltransferase)
- SYNE3 (spectrin repeat containing nuclear envelope family member 3)
- TBC1D16 (TBC1 domain family member 16)
- TCL1A (TCL1 family AKT coactivator A)
- TCN1 (transcobalamin 1)
- TGFBR2 (transforming growth factor beta receptor 2)
- TGM2 (transglutaminase 2)
- TM4SF1 (transmembrane 4 L six family member 1)
- TM9SF2 (transmembrane 9 superfamily member 2)
- TMX4 (thioredoxin related transmembrane protein 4)
- TOP2B (DNA topoisomerase II beta)
- TSPAN13 (tetraspanin 13)
- TXNDC9 (thioredoxin domain containing 9)
- UBE2E1 (ubiquitin conjugating enzyme E2 E1)
- UGT2B28 (UDP glucuronosyltransferase family 2 member B28)
- UNC119B (unc-119 lipid binding chaperone B)
- URI1 (URI1 prefoldin like chaperone)
- USP22 (ubiquitin specific peptidase 22)
- VCAN (versican)
- YKT6 (YKT6 vesicular SNARE protein)
- YTHDF1 (YTH N6-methyladenosine RNA binding protein F1)
- ZNF185 (zinc finger protein 185 with LIM domain)
